Organism: Homo sapiens
Source: Harmonizome dataset LINCS L1000 CMAP CRISPR Knockout Consensus Signatures
Set type: gene perturbation
Association: gene-gene associations by differential expression of gene A following perturbation of gene B
Measurement: gene expression by L1000 assay

Increased expression (249):
ADO, SSBP2, EGR2, ARNT2, MAGEA3, RGCC, CPE, CHN1, SMC1A, FGFR2, DPYSL3, XIC, HOXD1, CD40, CYP4B1, ARG2, LY96, SHC1, MYO1D, GRB7, PRKCH, SNX13, PCLO, CSRP2, HSPA4,
IFI16, ALCAM, ENPP2, CPS1, LSM5, FBXL12, FBXO21, GAB2, HOXC6, CIAO3, PQBP1, PBX3, TMEM204, MAGEA12, L1CAM, VWF, PEA15, LIMCH1, DNAJC12, DAXX, SMARCA1, CYTIP, CLTA, LMO2, PCDH9,
ELK3, HCRT, ETS2, PDGFC, ORC1, HSPH1, MET, ACVR1, PSMC3, CCDC6, CD93, TXNDC9, IGF2BP3, HLA-DRA, TMEM243, ENTPD1, CXCR4, PLA2G4A, GNG11, WDR45, FOXO1, COL15A1, EVI2A, SEMA3C, ROBO1,
CEMIP, MRPL19, THY1, PAFAH1B1, ANKS1B, DDR2, TESK1, ST7, WIPF1, SRD5A1, HLA-DRB6, COPA, FA2H, BHLHE41, NLGN4X, ACOT7, RPS6KA2, RPS17, GBP2, ST13, GARS1, CYP2B6, CPOX, EFNA1, HSPA6,
ZBED2, PDE10A, FTSJ3, CYFIP2, UBE2J1, MFAP5, CD163, NRBF2, CYP27B1, TRIB3, SGK1, MN1, ZC2HC1A, FKBP4, PDZD2, FBN1, NIBAN1, ARHGEF40, FZD2, MMP2, SLC31A2, RBM5, ITGA3, SORL1, PFDN4,
C4BPA, EIF2S3, AHNAK2, TCIM, UBE2E3, AURKB, IL13RA1, PAEP, DPYD, CD1B, HAT1, PLAGL2, CD1E, MGLL, ATAD2, PMM2, PPP3CA, IL13RA2, DOCK9, CREB3, UBA1, KLF7, ARPP19, RTN1, DCTN4,
PRPS2, ZNF217, ZNF654, GADD45B, RASSF2, RAB21, STAT3, TAGLN2, GABRE, RAPGEF5, RFC2, ASAP1, EXOC5, FBXL7, DEPDC1B, LYPD1, LPIN2, SUMO1, MAN2A1, ARMCX2, DCAF10, NIT1, PCSK1, SDC2, CHST1,
F13A1, HSPA1A, EGR1, PLP2, PRR15L, MCTS1, HCCS, NDNF, ANOS1, AQP1, FKBP5, TGFBI, CALD1, FILIP1L, TNFRSF10B, WNK1, XPO7, ITPRID2, VPS72, GREM1, AGGF1, LAMP3, BCOR, PSEN1, AIM2,
LIMK2, DKK3, INPP5A, MTX2, CD200, PDE2A, TRAPPC2, ETS1, HAL, ITPR1, HYOU1, LAGE3, EXO1, SMCO4, NUAK1, DYNC1I2, LPIN1, MAEA, UCP2, PRPF6, FEZ1, ETFB, CSF1R, SLC25A6, SLC12A2,
CTSS, CCR7, CHMP5, CHGB, EIF3D, LTBP2, XK, NBPF10, ODC1, MAGEA1, DFFA, MCL1, TTPAL, UBR7, LRRC15, ST6GALNAC5, XRCC5, GIMAP6, NFE2L3, TENT4A, TXNL4B, MED14, DDB2, CASP4

Decreased expression (249):
LTF, S100A8, KRT19, PROM1, GABRP, TRIB2, PITX3, KRT5, SERPINB2, S100A9, KRT14, DSP, ALDH3A1, LCN2, APOD, S100A7, BAMBI, ENC1, DNAJA3, POSTN, SERPINB5, KDM5D, COG7, LYN, GPX3,
HTRA1, TPSAB1, CTSG, MMP7, SLPI, JAG1, SFN, NAMPT, CSTA, EIF1AY, HSPB1, MMP1, PI3, ATP2B4, ELANE, CHP1, PRKAR2B, GALNT1, KRT16, SLC5A6, SNCA, ALDH1A1, KRT6A, MT1M, S100P,
ALDH3A2, BEX1, RARRES1, ASCL1, TCN1, IGFBP4, AZU1, PTK2B, TACSTD2, AZGP1, FOXC1, CXCL1, SLC26A2, TGFBR3, ACTA1, P3H2, MIA, DES, UGCG, MGP, CYBA, PRTN3, FABP5, TIMP3, VAV3,
HSPB8, CTSD, KRT23, SCN3A, TSPYL5, CPM, NDRG2, LGALS13, CRYAB, PPP1R1A, CPSF4, CEACAM1, KLF2, PDGFA, KANK1, C1S, PDLIM3, CHI3L2, NRCAM, SCGB2A2, TIMP4, TRAPPC6A, FKBP11, CSRP3, CES1,
ABCA8, PLK2, CXCL3, PTN, GJA1, STC2, MT1E, MMP12, AMDHD2, CST7, AOC1, CXCL5, PAGE4, RNASE2, CDH1, APOC1, CHRDL1, HAS2, NKG7, PIK3R1, TARP, VEGFA, SERPINB1, TUBB2A, TFPI,
TENT5C, FXYD3, SMAGP, PYCARD, SMYD3, LSR, CD9, FABP7, CYB5A, PRG2, TNNT1, DUSP5, NMB, DDX3Y, RNASE3, TTN, PHF1, CD69, R3HDM2, IFI6, GPM6B, SORBS1, SLC4A4, CALB2, CDC42SE1,
PSTPIP2, EMP3, OLFM4, FXYD6, SVIL, MYB, SPINT2, BIN1, CERT1, IGFBP5, HS2ST1, CHI3L1, ARHGEF9, KRT17, SLC14A1, CKM, VTCN1, SLURP1, SPARCL1, MS4A3, PPL, NR2F2, REV3L, TSPOAP1, KAZN,
EREG, CD177, MAPK13, BCHE, CST3, S100A2, RXRA, TSPO, ANP32E, LAMC1, TSPAN7, ME1, NPIPA1, ARHGEF6, PKD1P1, PGGHG, PLA2G2A, KRT6B, ASXL2, SRC, COQ8A, ATP1A2, CRNN, FAM193B, CXCL8,
XYLT1, TRIP6, WSCD1, EML3, SCD, SLC2A3, FAM234B, PCOLCE2, DSTN, IFT88, CRY1, NDUFA3, SOX10, CAPN3, PTP4A1, LGR5, GLDC, TRAPPC8, SERPINB3, DAPK1, ID4, PTP4A3, SATB2, BPI, STK38,
MAGED1, KRT15, RORA, SYNE3, ADH1B, SEC14L2, G0S2, POLR2D, PRR7, CDC20, ATP8B4, STAT5B, LY6D, COCH, RPS4Y1, PNISR, GOLGA8H, SLC16A1, LGMN, PILRB, BIN2, LGALS3, STEAP1, SLC47A1

Gene set: APOH
apolipoprotein H (beta-2-glycoprotein I). Apolipoprotein H has been implicated in a variety of physiologic pathways including lipoprotein metabolism, coagulation, and the production of antiphospholipid autoantibodies. APOH may be a required cofactor for anionic phospholipid binding by the antiphospholipid autoantibodies found in sera of many patients with lupus and primary antiphospholipid syndrome, but it does not seem to be required for the reactivity of antiphospholipid autoantibodies associated with infections. [provided by RefSeq, Jul 2008] (NCBI Entrez Gene Database, 350)
Link: https://ncbi.nlm.nih.gov/gene/350
